# HEY2

Organism: Homo sapiens
Source: Harmonizome dataset CM4AI KOLF21J CRISPRi Gene Perturbation Atlas
Set type: gene perturbation
Association: gene-gene perturbation associations by differential expression of gene A following perturbation of gene B
Measurement: gene expression by RNA-seq

hes-related family bHLH transcription factor with YRPW motif 2. This gene encodes a member of the hairy and enhancer of split-related (HESR) family of basic helix-loop-helix (bHLH)-type transcription factors. The encoded protein forms homo- or hetero-dimers that localize to the nucleus and interact with a histone deacetylase complex to repress transcription. Expression of this gene is induced by the Notch signal transduction pathway. Two similar and redundant genes in mouse are required for embryonic cardiovascular development, and are also implicated in neurogenesis and somitogenesis. Alternatively spliced transcript variants have been found, but their biological validity has not been determined. [provided by RefSeq, Jul 2008] (NCBI Entrez Gene Database, 23493)

Increased expression (217):
IL6, PCDHB7, PCDHB9, DGAT2L6, TM4SF20, GJA10, UCP1, PAX9, FOLR3, GDNF, SIGLECL1, SLC6A1, CFHR3, LRIT3, CATSPER3, OLAH, C1orf87, OAS1, TMEM229A, SLC22A14, P2RY6, TAS2R9, ASB14, OLFM4, MUC20,
OXT, ATOH7, CORO6, TMC8, RNF39, ABCA4, NWD2, SPAG6, SETSIP, PRPF40A, LRRC63, LYNX1, REN, SLC9C2, C1orf146, SPNS2, KCNE2, PRSS36, LACTBL1, TCP11, SPAG8, TMEM276-ZFTRAF1, H2BC3, MPIG6B, CFAP157,
TEKTIP1, CLXN, ANKRD40CL, ANGPTL8, ERVW-1, GBP6, CLEC20A, MYMK, TMEM238L, COXFA4L3, CATSPERH, SPMAP2L, HSFX3, TBC1D3I, ANKRD42-DT, REELD1, ZNF593OS, H4C12, ROPN1B, ST6GALNAC1, GATA1, KL, SDR16C5, STARD6, BLNK,
C7, SBSN, SLC45A2, TLR1, HTR3C, TBX10, UGT2B7, TAS2R60, CYP21A2, MYH8, BNC1, TMIGD1, TMPRSS7, TMEM40, GC, MAGIX, OVOL3, UTS2B, ASTL, FBXO47, OPTC, NPBWR1, NGF, IL26, CATIP,
HTR2A, KCNC2, UNCX, ZMYND12, GBX2, OR13A1, TTC9B, DAW1, TIGIT, C8G, CTAGE4, KCNS2, PTF1A, SLCO2B1, TBX1, ARL13A, ADAM7, CRYBA1, CALHM1, A3GALT2, NACA2, VAX2, ANKRD55, FOXE3, NUPR1,
EOMES, SLX1A, PADI6, MYOZ2, LOXL4, ZNF619, PRR23A, PASD1, GHRH, GJC2, TEKT5, FCGR3B, ZCCHC12, BTBD16, FGF6, SHOX, DMRT1, TMPRSS13, NPY2R, PLGLB2, AMER2, IFITM5, FGF10, MUC16, CLCA1,
DRC7, SLC18A1, ALLC, C4BPA, KCNH3, ALOXE3, TSKS, HGF, SRSF11, ID1, POMP, TBC1D3L, ZNG1E, MAP1A, SEPTIN2, CANX, RNF181, ARL6IP1, RRM2B, IFT56, PHYHIP, USP20, FBXO2, PCBD2, MCHR1,
CALCA, B3GNT5, COL4A3, RND2, MAPK15, COL11A2, RRP7A, METTL8, BBIP1, GNAI2, STXBP5, APEX2, CHP2, EDEM2, DCLK2, SNX31, NSMCE3, C1orf159, IFT140, TMEM63A, CHD7, LIN7A, SLC35D2, CNP, RAVER2,
SPATA7, PTBP2, PGPEP1, BGLAP, PTGIS, CATSPERQ, C5, CDCA4, ATP11C, FLNA, ERVK3-1, MRPL47, PMPCA, LIF, IGF1, CYP2A13, SLC33A1

Decreased expression (105):
- ANXA4 (annexin A4)
- DDX60L (DExD/H-box 60 like)
- SH2D4B (SH2 domain containing 4B)
- ZNF488 (zinc finger protein 488)
- PCDHAC1 (protocadherin alpha subfamily C, 1)
- C1QTNF7 (C1q and TNF related 7)
- ANKRD31 (ankyrin repeat domain 31)
- ICAM1 (intercellular adhesion molecule 1)
- SEPHS1 (selenophosphate synthetase 1)
- SULT1C2 (sulfotransferase family 1C member 2)
- CER1 (cerberus 1, DAN family BMP antagonist)
- QRFPR (pyroglutamylated RFamide peptide receptor)
- RTCB (RNA 2',3'-cyclic phosphate and 5'-OH ligase)
- REM2 (RRAD and GEM like GTPase 2)
- NMUR1 (neuromedin U receptor 1)
- TWIST1 (twist family bHLH transcription factor 1)
- CCDC92 (coiled-coil domain containing 92)
- ARMCX5-GPRASP2 (ARMCX5-GPRASP2 readthrough)
- OTX1 (orthodenticle homeobox 1)
- RAB36 (RAB36, member RAS oncogene family)
- UBE2L5 (ubiquitin conjugating enzyme E2 L5)
- CAPS (calcyphosine)
- DPPA3 (developmental pluripotency associated 3)
- TTLL9 (tubulin tyrosine ligase like 9)
- PNMA5 (PNMA family member 5)
- MRPL53 (mitochondrial ribosomal protein L53)
- ACTL10 (actin like 10)
- PCDHA5 (protocadherin alpha 5)
- SLC5A11 (solute carrier family 5 member 11)
- RPS6KC1 (ribosomal protein S6 kinase C1)
- CA7 (carbonic anhydrase 7)
- CPB2 (carboxypeptidase B2)
- INSYN1 (inhibitory synaptic factor 1)
- BTNL8 (butyrophilin like 8)
- PIH1D2 (PIH1 domain containing 2)
- FOSB (FosB proto-oncogene, AP-1 transcription factor subunit)
- LAMB3 (laminin subunit beta 3)
- HSD11B1 (hydroxysteroid 11-beta dehydrogenase 1)
- FZD9 (frizzled class receptor 9)
- GRIN3A (glutamate ionotropic receptor NMDA type subunit 3A)
- FSAF1 (40S small subunit processome assembly factor 1)
- SAMD5 (sterile alpha motif domain containing 5)
- SPAG5 (sperm associated antigen 5)
- PF4 (platelet factor 4)
- ARHGAP35 (Rho GTPase activating protein 35)
- FSBP (fibrinogen silencer binding protein)
- C6orf141 (chromosome 6 open reading frame 141)
- PRPF3 (pre-mRNA processing factor 3)
- TMEM154 (transmembrane protein 154)
- CDK5RAP1 (CDK5RAP1 mitochondrial tRNA methylthiotransferase)
- SFRP4 (secreted frizzled related protein 4)
- GABBR2 (gamma-aminobutyric acid type B receptor subunit 2)
- PADI3 (peptidyl arginine deiminase 3)
- KCNQ4 (potassium voltage-gated channel subfamily Q member 4)
- VPS52 (VPS52 subunit of GARP complex)
- ATXN1 (ataxin 1)
- LMAN1 (lectin, mannose binding 1)
- TRIM69 (tripartite motif containing 69)
- IL23A (interleukin 23 subunit alpha)
- ZC2HC1A (zinc finger C2HC-type containing 1A)
- ASIP (agouti signaling protein)
- MAST3 (microtubule associated serine/threonine kinase 3)
- CD200 (CD200 molecule)
- PTPRN (protein tyrosine phosphatase receptor type N)
- NEURL4 (neuralized E3 ubiquitin protein ligase 4)
- H2BC15 (H2B clustered histone 15)
- BRSK1 (BR serine/threonine kinase 1)
- PRKAR2B (protein kinase cAMP-dependent type II regulatory subunit beta)
- TTC38 (tetratricopeptide repeat domain 38)
- LIFR (LIF receptor subunit alpha)
- CD7 (CD7 molecule)
- MORN1 (MORN repeat containing 1)
- PRTFDC1 (phosphoribosyl transferase domain containing 1)
- PIK3CB (phosphatidylinositol-4,5-bisphosphate 3-kinase catalytic subunit beta)
- ENO3 (enolase 3)
- C6orf132 (chromosome 6 open reading frame 132)
- GARIN1B (golgi associated RAB2 interactor 1B)
- ZNF99 (zinc finger protein 99)
- ZNF266 (zinc finger protein 266)
- PYM1 (PYM1 exon junction complex associated factor)
- EMC10 (ER membrane protein complex subunit 10)
- NDRG3 (NDRG family member 3)
- GUCY2C (guanylate cyclase 2C)
- NEGR1 (neuronal growth regulator 1)
- UBE2S (ubiquitin conjugating enzyme E2 S)
- KCNJ13 (potassium inwardly rectifying channel subfamily J member 13)
- SAMD4A (sterile alpha motif domain containing 4A)
- BROX (BRO1 domain and CAAX motif containing)
- TUSC3 (tumor suppressor candidate 3)
- SH3BGRL2 (SH3 domain binding glutamate rich protein like 2)
- AHCYL2 (adenosylhomocysteinase like 2)
- SYT1 (synaptotagmin 1)
- GALR1 (galanin receptor 1)
- ZCRB1 (zinc finger CCHC-type and RNA binding motif containing 1)
- KRIT1 (KRIT1 ankyrin repeat containing)
- SLC8A3 (solute carrier family 8 member A3)
- COBLL1 (cordon-bleu WH2 repeat protein like 1)
- CLCF1 (cardiotrophin like cytokine factor 1)
- HJV (hemojuvelin BMP co-receptor)
- NCKAP1 (NCK associated protein 1)
- CITED4 (Cbp/p300 interacting transactivator with ED-rich tail 4)
- RTRAF (RNA transcription, translation and transport factor)
- ZFTRAF1 (zinc finger TRAF-type and ring finger containing 1)
- ZNF438 (zinc finger protein 438)
- DPEP3 (dipeptidase 3)
